Organism: Homo sapiens
Source: Enrichr library Gene Perturbations from GEO
Set type: genes differentially expressed after knockdown, knockout, mutation or overexpression of the named gene
Resource: http://www.ncbi.nlm.nih.gov/geo/

Up-regulated or higher (342):
ABTB1, SC5D, LYSMD2, RAPGEF2, STRADB, PARP10, RNU6ATAC, CKAP4, UPK3BL1, CREB3L2, SLC2A10, COMMD3, TMEM245, KIAA0408, RN7SK, GALNT7, RNU1-1, XRN1, STAMBPL1, CRACDL, SLC25A46, IFIT2, CYP4V2, YPEL2, ANXA3,
FAR2, MTR, QPRT, TGFBR2, TSEN2, LIMCH1, UBE2E2, WASHC3, TP53INP1, FZD6, CHMP4C, ACAA2, PHTF1, BCL2L2, COMMD8, NFYB, NAGLU, ELOVL7, BST2, S100A11, LIPA, RRAS, LIMA1, MYLIP, SH3BGRL,
AASS, TSPAN12, VPS9D1, HOXA5, ID1, IFI6, RAP2A, MGST3, NBEA, TMCO1, FABP5P3, HLA-A, ARID5B, NPC2, PPP1R9A, LMO4, BMPR2, MMD, TMEM263, MTMR11, COL4A5, PPT1, RGL1, TMEM59, ILDR1,
HOXC13, PLS3, ALCAM, WIPI1, BBX, BTG1, TMT1A, SAMD9, S100A10, EIF4E3, MAP7, LMOD3, DRAM1, IDH1, TIMP1, CCDC92, SOAT1, CDH3, GALNT3, RNVU1-18, UBL3, KLHDC2, SHISA2, SGK3, GPNMB,
CYP1B1, PDGFC, ALDH1A3, LAMB1, NPNT, SARAF, SGCE, LYPD1, YPEL5, GRAMD2B, ALG1L1P, LACTB2, WDR44, RABAC1, SMPDL3A, MALL, MYO5A, RNU4-2, NRIP1, ZNF277, SLC18B1, LOC100130452, ARMCX2, CGN, RNU1-3,
ZYX, TBPL1, PROS1, CDK6, CCNG2, SPRED1, FOXO4, PLOD2, SLC35A1, SUMF1, KAT2B, NT5C2, PTEN, TRIM2, AKR1C3, MAP9, SLITRK6, TSPAN3, ABCA1, MCEE, COPB1, GRN, ANXA1, SLC38A9, VGLL4,
S100A6, SLC27A2, TMEM87A, TOP2B, MYO1B, DOCK11, EEIG2, PAM, SSPN, ZNF362, SKIC3, MARCKS, CD164, PARP9, NMI, KIAA0513, PON2, LRP10, MFGE8, BRPF3, ACAT1, CCDC90B, RNF149, MLLT11, DMXL1,
ABRACL, SNORD3A, ELOVL4, TYRP1, ZNF91, RND3, TAP1, AGA, PMP22, USH1G, MAGED1, PFKM, PTPRU, TSPAN6, BIK, CCDC83, CCN2, TDRD7, FERMT2, ANXA2P1, H3C11, NRAS, RNVU1-7, SWAP70, B2M,
MORF4L2, WDSUB1, FAT1, DSC2, SCPEP1, DHRS7, MX1, PKD2, ARMCX1, RCN1, TNFRSF21, IRF9, IRX6, KLF6, ID2, TTC33, DYNLT3, KIDINS220, MFSD6, SPRY2, MXD4, REXO2, DSG2, MAP3K1, DENND11,
DAAM1, ACTR3, IER3IP1, CAT, ATP11B, DNAJC22, MAGEH1, WWP1, THBS3, GABARAPL2, OPTN, PTGER4, YES1, RDX, ARPC5, RRAS2, LINC00623, CHURC1, EDN1, BRI3, PCMTD1, ATOSA, RNU6-1, CD55, NFIB,
CETN3, ANKRD1, IFIH1, ENPP5, KLHL24, CAV1, ITCH-IT1, AGR2, GLDN, NKIRAS1, SLC26A2, IGSF3, LAMB2, APOE, RNU1-28P, ZNF358, PARP14, CMTR2, EIF2AK2, ARHGAP18, DNAJC10, TAGLN, HMGN4, SPATS2L, NR2F2,
RNU6-15P, KRCC1, NUAK1, SH3D19, HBP1, BCAS1, PABPC4L, RHOQ, ME1, CCDC91, ID4, PALLD, INPP4B, CTSL, ZFHX3, FAM174A, NME7, SELENOP, CCNG1, CITED2, PJA2, GOLGA5, TRPM7, KTN1, IFT74,
BEX2, BEX3, RRAGD, SERINC1, NFKB1, AP1AR, SNX3, RBMS1, ARHGAP21, SASH1, BLVRA, PHF21A, GCA, LCP1, EFNB2, ZNF75A, LPP, SNORD3D, GALC, WASHC4, WSB1, ZNF763, YAP1, KIAA1191, LAMC1,
MATCAP2, PLSCR3, FAM149B1, ARL8B, RUSF1, SH3YL1, FAM241A, ATAD1, SLC35E3, PLEKHS1, SLC35A3, MBNL2, FBN2, IFNGR2, BNIP3L, TMED5, ADM

Down-regulated or lower (258):
REEP6, PBK, UGDH, CCNB1, ATAD2, B4GALT1, POLR2G, NHERF1, FEN1, DAZAP2, MAP6D1, NAA10, IER3, ATP6V1D, HSPB8, DDIAS, CDK1, NUSAP1, RAN, ELF3, RRM2, TPM3P9, ZNF185, PPIB, SLC16A3,
SNRNP25, ZMAT2, SUZ12, PSME2, PTTG1, CDK2AP1, ESPN, BRCA1, PGD, IDH2, MXD1, AURKAIP1, H19, RAPGEFL1, H4C5, AP2S1, GPX4, AHCY, GSE1, RDH10, ZSWIM1, ANLN, H4C14, TPD52L1, CLNS1A,
CELSR2, TBL1X, TBCB, PLK4, SULT2B1, APTX, BAG3, KRT8, ASF1B, SRSF6, RNGTT, SLC7A5, MCM5, ULK1, TMEM9B, TPI1P2, GDF15, PRELID1, SACK1D, THBS1, CLIC3, TRIP13, A4GALT, PSRC1, NSMF,
RET, BCL2L12, PARD6B, TOB1, POLQ, WDR26, APOD, MYBL1, ARPP19, E2F2, OSGIN2, CITED4, RPS21, SPC25, EGR1, DNAJC9, H2AX, PTTG3P, ZNF217, TPX2, METRN, CERS2, JPT1, SLC66A3, ARRDC4,
LSM14A, SLC25A39, VASN, EFHD1, SHPK, RPL29, MIR503HG, CCDC47, AURKA, RHOB, CDT1, SLC25A10, ESR1, RNU5A-1, MRPS2, MCM6, CENPA, RAB7A, ADAM10, RNASEH1, TM7SF2, MAFB, FN3KRP, LINC01291, CALM3,
DESI2, SLC39A6, ZNF622, NETO2, NPM3, HARS1, NSUN2, GPI, CCT7, ECHS1, CKS2, ENO1, HNRNPA0, TPI1, XBP1, STK39, SUMO3, UHRF1, YARS1, RASD1, RRM1, PCCB, SERPINA3, MRFAP1, CALM1,
GINS3, WDR18, CA12, H2AC25, LAGE3, MRPL41, TFF3, DDX21, TFF1, PDXP, GINS2, DLGAP5, POLR2F, TSPYL5, TK1, TYMS, TSPYL1, PTCD1, DCXR, HES6, UQCC5, MCM2, RAB40C, DCTPP1, ADAP1,
MED13L, SUPT16H, PI4K2B, SNORD36A, PRRC1, TRMT5, NUDT1, HAUS7, FANCG, UBQLN4, SLK, LPCAT1, PHLDA2, PTGES2, SAR1A, ILF2, PRPF4, DNAJC8, FKBP4, POLE4, APRT, RPS24, RHOD, SNHG1, CXXC5,
SPTSSA, RAP2C, IL17RB, OLFM1, MAP4K2, KRT19, SIAH2, SNHG9, GCSH, SCNN1A, CDC20, SELENOF, RNU5D-1, NOTCH1, INHBB, AP1M1, CDC45, ADIPOR1, ANXA9, PMM1, CSE1L, VAMP5, RANBP1, FBXO5, CHAF1B,
ATF5, PRC1, TIMELESS, ARL1, TECR, PSMG3, PPP1R3C, PIGU, STRA13, TYMSOS, IMPA2, CENPN, CRABP2, PSMC3, SLC25A15, SLC25A1, VCF1, INAFM1, CLDN7, ASCL1, SNORD80, IGFBP4, TEDC2, PRIM2, FANCI,
LOC93622, CDCA5, BATF, HMGN2, ACKR3, BCAP31, RAD51AP1, TFRC

Gene list: MED12 KD human GSE38252 sample 2861
Study: GSE38252
